Set: Perturb_3522_KD_CNOT1_SRP337789
Species: Homo sapiens
Database: Harmonizome dataset PerturbAtlas Signatures of Differentially Expressed Genes for Gene Perturbations
Description: KD perturbation targeting CNOT1 in cervical cancer cell HeLa cell line (Study accession: SRP337789) (PerturbAtlas)
Set type: gene perturbation
Association: gene-gene perturbation associations by differential expression of gene A following perturbation of gene B
Measurement: gene expression by RNA-seq

Increased expression (100):
TYW1 CCDC18 RBBP4 DNM2 ARSG YRDC BRD9 GLOD4 FBXL6 CENPP TMEM184A TMEM120B THEM5 SRRD TRPM3 CEP72 TMC5 SPC24 CDON C1orf122 HOOK2 ELP2 PKMYT1 CUL4A SPAG1
OAZ3 TUBB6 ZFC3H1 FMNL1 CIRBP EMG1 UFSP2 ZACN MAP3K14 PLA2G6 LAMA5 MEA1 CRYZ PAQR3 POLDIP2 FKBP15 C15orf40 VTI1B FUZ RNASEH2C C6orf120 TXNDC17 NDUFC1 ANKS1B TMEM50B
PCID2 FAS DEGS2 CFL1 NRDE2 ZBTB7C ARL10 DENND2A TP53I13 CERT1 ELMOD3 EME1 MTCL1 SLC5A10 TVP23A NCAPH2 SLC35A5 TTI2 SLC2A3 NR1H3 MAPK15 COG8 ZFAND1 RUVBL1 TCP1
TRIM14 TMEM79 EML2 TRRAP TFIP11 TCP11L1 CFAP73 TSR1 PHC1 ACTR3C KAT5 ICAM3 PDZD7 FHAD1 COG5 CYB561D2 RMC1 P4HA3 CARM1 FAM222B PIGB NR2C2AP SARM1 BCCIP STS

Decreased expression (100):
- LRRC75A (leucine rich repeat containing 75A)
- MAP3K15 (mitogen-activated protein kinase kinase kinase 15)
- STK24 (serine/threonine kinase 24)
- SH3PXD2A (SH3 and PX domains 2A)
- SLC7A6OS (solute carrier family 7 member 6 opposite strand)
- SETD6 (SET domain containing 6, protein lysine methyltransferase)
- KRT8 (keratin 8)
- SYT15 (synaptotagmin 15)
- EPB41L4A (erythrocyte membrane protein band 4.1 like 4A)
- LDLRAD2 (low density lipoprotein receptor class A domain containing 2)
- PKD2L2 (polycystin 2 like 2, transient receptor potential cation channel)
- MCMDC2 (minichromosome maintenance domain containing 2)
- DDTL (D-dopachrome tautomerase like)
- RNPEP (arginyl aminopeptidase)
- IKBKG (inhibitor of nuclear factor kappa B kinase regulatory subunit gamma)
- SPRN (shadow of prion protein)
- HNRNPU (heterogeneous nuclear ribonucleoprotein U)
- CLU (clusterin)
- H4C9 (H4 clustered histone 9)
- BRD7 (bromodomain containing 7)
- BRD3OS (BRD3 opposite strand)
- PZP (PZP alpha-2-macroglobulin like)
- YIF1B (Yip1 interacting factor homolog B, membrane trafficking protein)
- ELF3 (E74 like ETS transcription factor 3)
- ADRM1 (ADRM1 26S proteasome ubiquitin receptor)
- USP34 (ubiquitin specific peptidase 34)
- TLCD3A (TLC domain containing 3A)
- PPP6R2 (protein phosphatase 6 regulatory subunit 2)
- BEST1 (bestrophin 1)
- SRPK3 (SRSF protein kinase 3)
- TSC2 (TSC complex subunit 2)
- ZC3H12B (zinc finger CCCH-type containing 12B)
- PIAS1 (protein inhibitor of activated STAT 1)
- SH3D19 (SH3 domain containing 19)
- STK17A (serine/threonine kinase 17a)
- DNAH11 (dynein axonemal heavy chain 11)
- MTERF4 (mitochondrial transcription termination factor 4)
- CLCC1 (chloride channel CLIC like 1)
- CDIP1 (cell death inducing p53 target 1)
- KIF7 (kinesin family member 7)
- ATG7 (autophagy related 7)
- PKM (pyruvate kinase M1/2)
- SGCE (sarcoglycan epsilon)
- UBXN6 (UBX domain protein 6)
- DNHD1 (dynein heavy chain domain 1)
- F8 (coagulation factor VIII)
- VPS35L (VPS35 endosomal protein sorting factor like)
- TPT1 (tumor protein, translationally-controlled 1)
- RPL3 (ribosomal protein L3)
- CD37 (CD37 molecule)
- AHNAK (AHNAK nucleoprotein)
- ETFRF1 (electron transfer flavoprotein regulatory factor 1)
- IPPK (inositol-pentakisphosphate 2-kinase)
- SMPD4 (sphingomyelin phosphodiesterase 4)
- CCDC78 (coiled-coil domain containing 78)
- EEF1A1 (eukaryotic translation elongation factor 1 alpha 1)
- NPM1 (nucleophosmin 1)
- CTNS (cystinosin, lysosomal cystine transporter)
- LPCAT3 (lysophosphatidylcholine acyltransferase 3)
- GSE1 (Gse1 coiled-coil protein)
- UQCC2 (ubiquinol-cytochrome c reductase complex assembly factor 2)
- PTMA (prothymosin alpha)
- HOXA10 (homeobox A10)
- ARHGAP45 (Rho GTPase activating protein 45)
- SMPD3 (sphingomyelin phosphodiesterase 3)
- HPS3 (HPS3 biogenesis of lysosomal organelles complex 2 subunit 1)
- DNAJC17 (DnaJ heat shock protein family (Hsp40) member C17)
- TPPP (tubulin polymerization promoting protein)
- STAB1 (stabilin 1)
- PSMB7 (proteasome 20S subunit beta 7)
- CRMP1 (collapsin response mediator protein 1)
- UQCC6 (ubiquinol-cytochrome c reductase complex assembly factor 6)
- CEP295 (centrosomal protein 295)
- GNAS (GNAS complex locus)
- APP (amyloid beta precursor protein)
- ASB8 (ankyrin repeat and SOCS box containing 8)
- RPS14 (ribosomal protein S14)
- WDR38 (WD repeat domain 38)
- HLA-DMA (major histocompatibility complex, class II, DM alpha)
- MPI (mannose phosphate isomerase)
- LENG9 (leukocyte receptor cluster member 9)
- AJM1 (apical junction component 1 homolog)
- GRIN1 (glutamate ionotropic receptor NMDA type subunit 1)
- ABCB9 (ATP binding cassette subfamily B member 9)
- MTIF3 (mitochondrial translational initiation factor 3)
- RMND5B (required for meiotic nuclear division 5 homolog B)
- RPL11 (ribosomal protein L11)
- RABL6 (RAB, member RAS oncogene family like 6)
- CEMP1 (cementum protein 1)
- TCFL5 (transcription factor like 5)
- MARCKS (myristoylated alanine rich protein kinase C substrate)
- ZNF132 (zinc finger protein 132)
- RPS2 (ribosomal protein S2)
- AIMP2 (aminoacyl tRNA synthetase complex interacting multifunctional protein 2)
- ACBD6 (acyl-CoA binding domain containing 6)
- NNAT (neuronatin)
- RAB26 (RAB26, member RAS oncogene family)
- BTBD2 (BTB domain containing 2)
- CIAO3 (cytosolic iron-sulfur assembly component 3)
- GDF9 (growth differentiation factor 9)
